# RAF1 activemutant human GSE42964 sample 1981

Organism: Homo sapiens
Source: Enrichr library Gene Perturbations from GEO
Set type: genes differentially expressed after knockdown, knockout, mutation or overexpression of the named gene
Resource: http://www.ncbi.nlm.nih.gov/geo/

Up-regulated or higher (320):
DBN1, TOMM34, RPS14, RGCC, RGL1, NUCB1, NOTCH1, TMEM158, PHLDA1, UBTD1, SAT1, EMP1, HARS1, PHLDB1, PFKFB3, ACTA2, PRELID1, F2RL1, CAP1, ETS1, TAX1BP3, CCND1, FAU, ANTXR2, SH2B3,
CD93, EIF2B2, KLF2, NUMB, CLDN5, CDC42EP4, GMFG, COL4A1, PTPRE, RPL18A, PLVAP, EEF2, MLLT11, H2BC12, ANGPT2, RPS11, LIPG, HES2, IMP3, JAM3, BEX3, PLAU, CTSB, PRDX5, LGALS1,
MMP10, CAPNS1, SLC2A3, DRAP1, POLR2A, ZNF428, ATP5ME, DDA1, IFNGR2, RPL39, UBB, BCAP31, TUBA1A, TAGLN3, DCTPP1, CFL1, CD44, CTNNA1, MYADM, NOSIP, RNA28S5, COX8A, PGLS, CSNK2B, CCNA1,
ATOX1, ITGA5, NES, ANXA2R, ARHGDIB, ATP6AP1, STC1, GAL, MGST3, NDUFS5, RPL13AP20, NCSTN, TXN, GNG11, BSG, RNF149, ADAM15, LAPTM5, PLIN3, TSPO, SLC20A1, CHST7, RPL24, MMP1, PNP,
RPS12, LRRC32, PSAP, DYSF, MTCH1, ATP6V1F, IL33R, RPS10, NOS3, ARHGAP1, STING1, CD99, SPTAN1, TRIM8, AURKAIP1, ATP6V0D1, UBA52, BHLHE40, SERPIND1, ANPEP, CYBA, VAMP5, JUP, DUSP5, NARF,
PELO, CARD8, MYL12A, RIPOR1, S100A6, PLAUR, HMOX1, MANF, CD151, SSR4, ADM, HCLS1, ITPR3, GNS, ADGRF5, SNORD13, MRPS6, CHST1, CSTB, TMEM51, RACK1, COX6B1, XPNPEP1, TXNDC17, OAF,
PNPLA6, TUBB3, SFT2D1, RPS27L, VIM, HEY2, SRPX, SOX18, HSP90AB1, NRIP3, MAPK3, MDH2, CARM1, PLOD1, BAG3, COX4I1, JAG1, UBE2E1, KLF6, CXCR4, MGST2, NDUFB7, ESAM, MARCKSL1, RNF181,
MYL6, FAM124B, CRIP2, RAC2, PLEK2, RAB5B, SRP14, POMP, TFF3, TRNP1, RPS29, RASIP1, CST1, RPL29, HDAC1, GIMAP4, PECAM1, GABBR2, R3HDM4, AFAP1L1, ATP6V0E1, CCDC86, FZD4, CHCHD10, MVP,
ENO1, EFNB2, CDC37, CSRNP1, C1orf54, LDB2, UQCRHL, ARAP3, ALDH7A1, SEC61A1, CDC42EP5, TST, YWHAH, SH3PXD2A, CLIC1, RHBDF1, RPS21, MXD4, SNAR-A1, PPM1F, NOP10, NDUFA3, RPL12, MSRB2, HOXB8,
RALB, MAP7D1, CSNK1D, GPX1, TPRG1L, FKBP1A, TNS3, CAVIN1, MSN, SERTAD1, ADAMTS9, IFI27, GSTO1, SHC1, MFGE8, CAPN1, GNAI2, NBL1, EGR1, CD81, OAZ1, HGS, CIB1, ATP5F1EP2, LRRC8A,
ELOB, CLDN7, PRDX1, GPX4, CXCL8, CALM1, MAP4K2, TOX2, HOXB7, FGD5, TWF2, WBP2, SNRPD2, CD55, KLK6, COPA, AP2S1, ADAM19, IGFBP4, RBP1, CCND3, DPYSL4, SLC27A3, JUN, PODXL,
COLGALT1, TMSB10, UPP1, MSMP, DUSP1, SLC44A2, TRIB1, SH3BGRL3, FSCN1, CAVIN3, IPO11, TFPI2, PRSS3, SEPTIN9, DOCK6, TEAD2, MALL, S100A11, PLSCR3, TMEM179B, PPP1R18, DPYSL2, PGD, SVIL, RPL26,
TPM2, GDF15, COX5B, ISG20, NDUFB8, SERPINB6, TIMP1, S100A10, PRXL2A, FAM174B, CST3, FLOT2, SELENOW, PGF, ARHGEF18, ATP5F1B, NECAP2, CDR2L, FERMT3, TMED9

Down-regulated or lower (280):
AARS1, ACKR3, ACO1, ACTB, ACTG1, ADCY3, ADSL, ANP32B, ANXA5, APEX1, APLN, ARL2BP, ARPC1A, ATIC, ATP5MC1, ATP5PO, ATP6V0E2, AURKA, AURKB, AXL, BASP1, BCL2L1, BCYRN1, BGN, BMP4,
C1QBP, C1QTNF5, CALM3, CAV1, CCL2, CCN1, CCN2, CCNA2, CCNB2, CCNF, CCNI, CCT2, CDC20, CDC25B, CDC45, CDCA5, CDCA8, CDH2, CDH5, CDK4, CENPB, CEP19, CISD1, CKAP4, CKS1B,
CKS2, CLDN11, CLEC2D, CMC2, CNN3, COL5A1, COL8A1, COMMD7, COPZ1, CS, CSRP1, CYC1, DAZAP2, DDX39A, DERA, DHCR7, DKK1, DNAJC8, DNAJC9, DNMT1, DPYSL3, DUSP23, DUSP3, DYNLL1, EBNA1BP2,
EDN1, EEF1A1, EEF1B2, EFEMP1, EIF1, EIF4H, EMG1, EMP3, ERAP2, EXOG, EZR, FAM171A1, FAM43A, FASN, FBL, FDFT1, FEN1, FKBP11, FTL, GINS2, GINS3, GNPDA1, GSTP1, GTF3A, H2AZ1,
H4C3, HINT1, HMGN1, HNRNPD, HSPA8, HSPB1, ICAM2, IFITM2, IGFBP7, ILF2, IMP4, IMPDH2, IRAK1, JMJD8, JTB, JUND, KHDRBS1, KIF20A, KIFC1, KPNB1, KRT7, LDHA, LMNB2, LONP1, LOX,
LSM2, LYL1, LYPD1, MALSU1, MARCHF4, MAT2A, MCM3, MCM6, MCM7, MCUB, MFNG, MGARP, MGP, MORF4L2, MRPL14, MRPL17, MRPS24, MT1A, MT1E, MT2A, MTHFD1L, MYDGF, MYH9, MYL12B, MYL6B,
NDUFAF2, NOP53, NPC2, NPM3, NQO1, NT5DC2, NUDC, NUP62, NUP85, ODC1, P4HB, PA2G4, PAICS, PARP1, PAXX, PCBP1, PCBP2, PFKP, PHGDH, PIGY, PIMREG, PIN1, POC1A, POLE3, POLE4,
PPA1, PPP1CC, PPP1R14B, PRC1, PRCP, PRICKLE1, PRICKLE4, PRMT1, PRNP, PSMB2, PTBP1, PTPN1, PTPRF, PTTG1, PTTG3P, PUF60, RAB32, RAB5IF, RANGAP1, RBM14, RCC2, REXO2, RPL13AP3, RPL15, RPL19,
RPL27, RPL27A, RPL30, RPL31, RPL35, RPL35A, RPL4, RPL5, RPL8, RPN1, RPS15, RPS19, RPS27, RPS3, RPS5, RPSA, RRAS, RRM1, S100A16, SAC3D1, SAE1, SAPCD2, SCD, SEC61G, SERPINE1,
SF3B5, SGK1, SHMT2, SIVA1, SLC25A3, SLC25A5, SLIRP, SMS, SNRNP25, SNRPF, SNRPG, SPC24, SPOCK1, SRGN, SRM, SRRT, SRSF2, STOML2, STRA13, SUMO3, TAGLN, TAGLN2, TBCA, TFDP1, THBS1,
TIMM10, TK1, TKT, TMBIM4, TMED3, TMEM147, TMSB4X, TOMM40, TPI1, TPM1, TRIP13, TRMT5, TUBA1B, TUBA1C, TUBB, TUBB4B, TXNDC5, TXNRD1, TXNRD2, TYMS, UBE2C, UHRF1, UQCC2, UROD, VDAC1,
VDAC3, VWF, XPNPEP3, YBX3, ZMAT3

Study: GSE42964
